Set: APRT
Species: Homo sapiens
Database: Harmonizome dataset CM4AI KOLF21J CRISPRi Gene Perturbation Atlas
Description: adenine phosphoribosyltransferase. Adenine phosphoribosyltransferase belongs to the purine/pyrimidine phosphoribosyltransferase family. A conserved feature of this gene is the distribution of CpG dinucleotides. This enzyme catalyzes the formation of AMP and inorganic pyrophosphate from adenine and 5-phosphoribosyl-1-pyrophosphate (PRPP). It also produces adenine as a by-product of the polyamine biosynthesis pathway. A homozygous deficiency in this enzyme causes 2,8-dihydroxyadenine urolithiasis. Two transcript variants encoding different isoforms have been found for this gene. [provided by RefSeq, Jul 2008] (NCBI Entrez Gene Database, 353)
Set type: gene perturbation
Association: gene-gene perturbation associations by differential expression of gene A following perturbation of gene B
Measurement: gene expression by RNA-seq

Increased expression (250):
TRPC5OS, SCN10A, CYP8B1, HSPB6, DYDC1, BTNL8, OR10AG1, LRRC71, TBXA2R, CH25H, CCDC152, ERVFRD-1, PANO1, TMC2, C11orf86, SHCBP1L, ANXA8, OR52A5, PSORS1C1, ZNF436, CEACAM8, MCHR1, CCDC170, TCF21, ZCCHC18,
EZHIP, CPA2, SIRPB2, C8orf48, PRR20G, OSR2, SH2D7, EPB42, CCL5, MYBPHL, RRAD, MUC6, LINC02268, DNAJC5B, FGD2, SCG2, SLC46A3, FAM240C, CELF3, SPINK6, ZEB2, AADACL4, PAX9, DEFB124, C1orf141,
SPRR2F, LRRC10B, NPIPA8, SPINK13, HBM, BHMT2, NOTUM, ADAMTSL5, TRAT1, OLIG2, XCL1, ASB10, RSPO3, GNG14, TAL2, LY6S, CIMIP4, RFPL3, SLC6A19, DNAAF1, ANGPTL8, ALPG, LRRC3C, SAA1, SAA4,
CELA2A, CREB3L3, DERPC, HAL, GNGT2, GPR85, POM121L2, TSPAN8, MT4, TSPAN1, CCN3, IMPG1, UGT2A1, LTK, ZCCHC13, TLR6, DNAI7, KLF17, PRB1, SLC22A16, PRLHR, NDRG1, CFHR5, GJA9, HLF,
CPED1, IZUMO1, CIMAP1C, H2AC1, TEX13C, AGT, DAO, CFAP276, LOC122455340, VSX2, ARL5C, RNF17, NPPA, MC5R, CXCR2, RGS13, CDHR5, DUOX2, OR56B4, GRAP2, MSLN, ENTPD8, MAGEA12, TMPRSS15, RGPD5,
SDSL, PCDHGA1, ADAM20, PRR15L, A3GALT2, GNA15, HGFAC, KCNK4, SOWAHA, CIDEA, SHOX2, CNTF, LCT, BARHL2, SCGB1A1, CFP, PRSS54, CEBPE, DKK4, ECM1, APBB1IP, SLC38A11, TPPP3, GAD2, EMCN,
NT5DC4, SPAG8, HTR1B, SLC22A9, NT5C1A, OCA2, PSG1, LRRC25, MAS1, OIT3, ORM2, TSPAN19, MEIS1, SMCO1, CLEC4D, OR14A2, TTC16, OVCH1, GPR17, ASTL, SOST, PGAM4, WFDC11, GALNT9, PTH2,
EYA4, CR1, CD200R1, SLC7A14, GAA, FAM222B, MGLL, KCTD4, SEC14L4, DGKD, TLR7, LDB3, FLNC, NWD2, CYP2F1, ZNF175, SLIT3, ACOX3, TRIM24, NUP205, ZSCAN25, CCDC125, CCDC28A, KCNC4, NIPAL4,
AWAT1, CIITA, KLHL6, CDC26, ORC4, SLC25A23, CYP19A1, PAX7, ICAM3, GBGT1, SFI1, FSHR, GALR3, HRH4, CFLAR, CLMP, TRIM25, SNRPA, MATCAP1, MAEA, ADPRS, PTGES2, RAB11FIP3, NRAS, DPYSL3,
ZFPL1, PBX1, CSRP2, POLR3GL, MTPN, CIZ1, TRMT2B, RALGPS1, FUT9, ERCC6L2, SMIM26, IGDCC4, HAUS7, AIFM1, ABCB8, GARRE1, HSCB, CDK5R1, SNRPD3, NPIPB2, ASIP, IQSEC3, PLP2, ZNF263, PGCKA1

Decreased expression (122):
- PEBP1 (phosphatidylethanolamine binding protein 1)
- APRT (adenine phosphoribosyltransferase)
- FZD9 (frizzled class receptor 9)
- LRRC32 (leucine rich repeat containing 32)
- RGPD4 (RANBP2 like and GRIP domain containing 4)
- BRINP2 (BMP/retinoic acid inducible neural specific 2)
- GAGE10 (G antigen 10)
- TOMM20L (translocase of outer mitochondrial membrane 20 like)
- EDN3 (endothelin 3)
- ROBO4 (roundabout guidance receptor 4)
- DNAJC5G (DnaJ heat shock protein family (Hsp40) member C5 gamma)
- SLC7A9 (solute carrier family 7 member 9)
- LGALS4 (galectin 4)
- ETV2 (ETS variant transcription factor 2)
- MS4A12 (membrane spanning 4-domains A12)
- IRX4 (iroquois homeobox 4)
- DEFB134 (defensin beta 134)
- ACKR3 (atypical chemokine receptor 3)
- PRSS27 (serine protease 27)
- PTGDR (prostaglandin D2 receptor)
- NAP1L5 (nucleosome assembly protein 1 like 5)
- PRSS51 (serine protease 51)
- KIF19 (kinesin family member 19)
- CLNK (cytokine dependent hematopoietic cell linker)
- LOC107986837 (uncharacterized LOC107986837)
- PENK (proenkephalin)
- CFAP119 (cilia and flagella associated protein 119)
- CSP2 (CS pseudogene 2)
- LOC124906010 (uncharacterized LOC124906010)
- KLHDC8A (kelch domain containing 8A)
- ATP5MGL (ATP synthase membrane subunit g like)
- PLEK2 (pleckstrin 2)
- AKR7A3 (aldo-keto reductase family 7 member A3)
- ABCA8 (ATP binding cassette subfamily A member 8)
- RPS21-DT (RPS21 divergent transcript)
- ITGA11 (integrin subunit alpha 11)
- B3GALT2 (beta-1,3-galactosyltransferase 2)
- IL1A (interleukin 1 alpha)
- OR2AT4 (olfactory receptor family 2 subfamily AT member 4)
- GTF2A1L (general transcription factor IIA subunit 1 like)
- C1QL2 (complement C1q like 2)
- ACSBG2 (acyl-CoA synthetase bubblegum family member 2)
- IRF2-DT (IRF2 divergent transcript)
- ZNF671 (zinc finger protein 671)
- TMEM196 (transmembrane protein 196)
- ZNF548 (zinc finger protein 548)
- SGCD (sarcoglycan delta)
- BACC1 (BPTF associated chromatin complex component 1)
- SPAG17 (sperm associated antigen 17)
- VPS26B (VPS26 retromer complex component B)
- MRPL55 (mitochondrial ribosomal protein L55)
- SURF6 (surfeit 6)
- CRAT (carnitine O-acetyltransferase)
- LHCGR (luteinizing hormone/choriogonadotropin receptor)
- SPICP3 (Spi-C transcription factor pseudogene 3)
- HECTD1 (HECT domain E3 ubiquitin protein ligase 1)
- VASP (vasodilator stimulated phosphoprotein)
- KDM7A (lysine demethylase 7A)
- C1RL (complement C1r subcomponent like)
- GGNBP2 (gametogenetin binding protein 2)
- NPY5R (neuropeptide Y receptor Y5)
- GNPNAT1 (glucosamine-phosphate N-acetyltransferase 1)
- FKBP3 (FKBP prolyl isomerase 3)
- TZMP1 (transition zone microprotein 1)
- NGLY1 (N-glycanase 1)
- EIF3J (eukaryotic translation initiation factor 3 subunit J)
- SYT15B (synaptotagmin 15B)
- LRRC55 (leucine rich repeat containing 55)
- CCN1 (cellular communication network factor 1)
- SLC9C1 (solute carrier family 9 member C1)
- TMEM200B (transmembrane protein 200B)
- DSTYK (dual serine/threonine and tyrosine protein kinase)
- DOP1A (DOP1 leucine zipper like protein A)
- CRHR1 (corticotropin releasing hormone receptor 1)
- ZNF497 (zinc finger protein 497)
- ACTG2 (actin gamma 2, smooth muscle)
- MIXL1 (Mix paired-like homeobox)
- TSHR (thyroid stimulating hormone receptor)
- GPR171 (G protein-coupled receptor 171)
- PLA2G2A (phospholipase A2 group IIA)
- GPR146 (G protein-coupled receptor 146)
- BARX1 (BARX homeobox 1)
- ZGLP1 (zinc finger GATA like protein 1)
- PPM1K (protein phosphatase, Mg2+/Mn2+ dependent 1K)
- RND1 (Rho family GTPase 1)
- ANKRD42-DT (ANKRD42 divergent transcript)
- ACOX2 (acyl-CoA oxidase 2)
- STAB1 (stabilin 1)
- SMS (spermine synthase)
- ALKBH1 (alkB homolog 1, histone H2A dioxygenase)
- CRCP (CGRP receptor component)
- YPEL5 (yippee like 5)
- DDX49 (DEAD-box helicase 49)
- BRINP3 (BMP/retinoic acid inducible neural specific 3)
- LRRC19 (leucine rich repeat containing 19)
- LDHC (lactate dehydrogenase C)
- LIF (LIF interleukin 6 family cytokine)
- PCDHB14 (protocadherin beta 14)
- GNRH1 (gonadotropin releasing hormone 1)
- JAK2 (Janus kinase 2)
- TRIM33 (tripartite motif containing 33)
- MEMO1 (mediator of cell motility 1)
- NDRG2 (NDRG family member 2)
- CEP19 (centrosomal protein 19)
- ACE (angiotensin I converting enzyme)
- NOTCH2 (notch receptor 2)
- SNAPC3 (small nuclear RNA activating complex polypeptide 3)
- TMT1A (thiol methyltransferase 1A)
- MGME1 (mitochondrial genome maintenance exonuclease 1)
- SHISA5 (shisa family member 5)
- KIAA0513 (KIAA0513)
- ME2 (malic enzyme 2)
- SULT1A2 (sulfotransferase family 1A member 2)
- ARMC5 (armadillo repeat containing 5)
- ELN (elastin)
- SEC61A2 (SEC61 translocon subunit alpha 2)
- TICAM2 (TIR domain containing adaptor molecule 2)
- MIDN (midnolin)
- MCTP2 (multiple C2 and transmembrane domain containing 2)
- KDM1B (lysine demethylase 1B)
- CHN2 (chimerin 2)
- RNF111 (ring finger protein 111)
